# INSM1

Organism: Homo sapiens
Source: Harmonizome dataset CM4AI KOLF21J CRISPRi Gene Perturbation Atlas
Set type: gene perturbation
Association: gene-gene perturbation associations by differential expression of gene A following perturbation of gene B
Measurement: gene expression by RNA-seq

insulinoma-associated 1. Insulinoma-associated 1 (INSM1) gene is intronless and encodes a protein containing both a zinc finger DNA-binding domain and a putative prohormone domain. This gene is a sensitive marker for neuroendocrine differentiation of human lung tumors. [provided by RefSeq, Jul 2008] (NCBI Entrez Gene Database, 3642)

Increased expression (220):
AXDND1, GJA3, TMPRSS11F, ENPP3, FAM180A, GLYR1, SLC46A3, IGFL4, IGFL3, TMEM244, GJA9, P2RY6, NKX3-1, AGT, VSX2, IRF5, C1orf87, GIGYF1, REG4, OAS1, PCDHA5, OR2A2, DGAT2L6, MYBPC3, GFAP,
CELA1, DLX4, PNOC, PTK6, OXT, ATOH8, TRPC5OS, SP6, ITIH2, KCNE4, LCN12, ZNF518A, XCL1, OLFM4, GABRA6, TNFSF10, OOEP, MYOM3, SPINT3, KCNRG, POSTN, SLC22A9, TEKTL1, SCEL, CYP21A2,
VN1R2, DNAAF1, MLN, ABCC11, SMPX, SLC25A2, ASB4, CLDN14, AVPR1A, PTH1R, LY6S-AS1, C4orf54, LOC124902436, EZHIP, SPEM2, CATSPERZ, TRARG1, EIF2S3B, MT3, SRPK3, UGT2B7, UBE2QL1, NPFF, MYOC, MYOT,
C1QTNF1, C1QTNF8, CFAP45, SLAMF6, C1orf162, SIM2, CCR9, CDKN2A, CLDN22, SDR16C5, SYT15, ACE2, ASZ1, PXDC1, NPIPB8, GDF9, IL1R1, VCX3A, CATSPER1, C5AR2, PSKH2, ALDH3B2, MAB21L1, ALOXE3, BCO1,
VWA7, THBD, P2RX2, SLCO2B1, TREH, C16orf78, CALML5, PLEKHS1, MBOAT4, APOD, NACA2, QNG1, SLC6A17, SPINK9, SLC6A13, KCNV1, TCEA3, ANKRD55, EFCAB12, ABLIM3, POU4F2, EOMES, SMPD3, SMPD1, GJC2,
OR52N5, ITGAD, NXF2B, MYLK2, GSTA1, CRHBP, CTSF, SLC6A20, CA5A, PGR, PSG9, TCAP, GCGR, ITGAM, CHRDL2, GPR150, CD80, POTEF, DEFB134, TAS2R41, PF4V1, TGM6, TMPRSS12, NNMT, SYTL4,
RERGL, LCP2, CACNG3, ARID3B, DCAF8L2, FGF9, TWIST1, POU3F2, PITX2, SCIN, NUTM2D, SNAI2, KLK14, ACTA2, NPR2, PTGR3, LIF, DSTYK, PIK3R5, VCF1, ARL4D, FMO3, KIAA0232, SYT12, ADAM33,
SERPINI1, SLC3A1, REEP3, RPL23A, PIH1D2, CSNK2A3, ATP13A4, P2RY8, SPATS2, LSM14A, ZBTB42, NRSN1, LRRC36, H4C1, SEMA3E, IMPA1, CBX2, VKORC1, ZNF883, AIFM1, GNRHR, SSH3, IFITM1, MRPS12, SPARC,
ASMTL, GPRC5B, FERRY3, POLR2J, FOXJ2, DHX29, SMIM26, BCL2L12, ABCB5, FHL1, TGOLN2, UQCRQ, KIF3A, DHRS7B, FLYWCH2, DCAF6, PLBD2, HTRA1, RIMKLA, ZMAT3

Decreased expression (105):
HEPHL1, NPNT, MROH6, HNRNPLL, SERPINE3, LBHD1, NPR1, DNAJC5G, PADI3, PTPRQ, LAMP3, IRF4, IZUMO3, LRG1, TRIM73, TNFAIP3, SGPP2, IQCJ, PTGER1, NOD2, SPNS2, PCDHB9, CX3CL1, MIP, IRF2-DT,
PLA2G12B, SDS, INSM1, LHX2, ORM2, GARIN1A, MEPE, TMEM225B, DRC1, LOC124906010, ZNF835, ZC3H11C, PGA5, FRK, WDR64, CLRN1, AGXT2, AANAT, TTC16, CYP2J2, SNAPC3, SRI, SLC66A3, CDC16, SLC5A2,
TBC1D4, PRRT1, OGDHL, ZNF181, ZSCAN10, ERP44, CPN1, MIB1, SYNDIG1L, MLF1, TM2D3, SYT15B, CFAP161, TTC33, EIF4G3, TNNI3K, TMEM178B, CDH15, IRAK2, TMEM258, KNL1, GLRX, VWDE, CNGA4, RAMACL,
ANGPTL4, FXYD6, ANGPT4, FSIP1, USB1, ORMDL2, SYCE1L, PTER, BCLAF1, LRRTM1, PXN, ECRG4, CACNA2D1, SNRNP25, TMEM123, B3GAT3, HID1, AHCYL2, CSMD2, FAM168A, CHMP4B, RTN4, MMP25, BAAT, SLC5A4,
SHISAL2B, TMEM190, SYNPO, VASH2, ALG14
